Gene set: BA-88-HT15_0.1uM
Species: Homo sapiens
Database: Harmonizome dataset NIBR DRUG-seq U2OS MoA Box Gene Expression Profiles
Description: Dose=0.1uM, Xmu-MP-1, MST1/2 inhibitor targeting STK3, STK4 (Novartis, 121499143)
Link: https://pubchem.ncbi.nlm.nih.gov/compound/121499143
Set type: drug perturbation
Association: gene-drug perturbation associations by differential expression of gene following drug perturbation
Measurement: gene expression by RNA-seq

Increased expression (70):
- BUD31 (BUD31 spliceosome associated protein)
- GAPDH (glyceraldehyde-3-phosphate dehydrogenase)
- PPDPF (pancreatic progenitor cell differentiation and proliferation factor)
- FBXW5 (F-box and WD repeat domain containing 5)
- ACTR1A (actin related protein 1A)
- NDUFA11 (NADH:ubiquinone oxidoreductase subunit A11)
- RINL (Ras and Rab interactor like)
- NDUFB10 (NADH:ubiquinone oxidoreductase subunit B10)
- RPL37A (ribosomal protein L37a)
- ATOX1 (antioxidant 1 copper chaperone)
- RPS15 (ribosomal protein S15)
- UBC (ubiquitin C)
- MYL12B (myosin light chain 12B)
- SNRPD2 (small nuclear ribonucleoprotein D2 polypeptide)
- FAU (FAU ubiquitin like and ribosomal protein S30 fusion)
- TIMP1 (TIMP metallopeptidase inhibitor 1)
- TAGLN (transgelin)
- FKBP1A (FKBP prolyl isomerase 1A)
- HSD17B10 (hydroxysteroid 17-beta dehydrogenase 10)
- SNRPA (small nuclear ribonucleoprotein polypeptide A)
- PSMB3 (proteasome 20S subunit beta 3)
- EIF5AL1 (eukaryotic translation initiation factor 5A like 1)
- RPL18A (ribosomal protein L18a)
- GALK1 (galactokinase 1)
- UCK2 (uridine-cytidine kinase 2)
- CBX1 (chromobox 1)
- KRT17 (keratin 17)
- THOC6 (THO complex subunit 6)
- SIGMAR1 (sigma receptor chaperone 1)
- RPS5 (ribosomal protein S5)
- SNRPB (small nuclear ribonucleoprotein polypeptides B and B1)
- PRR11 (proline rich 11)
- HDGF (heparin binding growth factor)
- KRT81 (keratin 81)
- VPS28 (VPS28 subunit of ESCRT-I)
- DCXR (dicarbonyl and L-xylulose reductase)
- TIMM17B (translocase of inner mitochondrial membrane 17B)
- MLF2 (myeloid leukemia factor 2)
- KRT18 (keratin 18)
- DDIT4 (DNA damage inducible transcript 4)
- APBB1 (amyloid beta precursor protein binding family B member 1)
- ZNRD2 (zinc ribbon domain containing 2)
- RPLP2 (ribosomal protein lateral stalk subunit P2)
- LMNA (lamin A/C)
- IMPDH2 (inosine monophosphate dehydrogenase 2)
- EIF2S3 (eukaryotic translation initiation factor 2 subunit gamma)
- RIPOR1 (RHO family interacting cell polarization regulator 1)
- YIF1A (Yip1 interacting factor homolog A, membrane trafficking protein)
- MICALL2 (MICAL like 2)
- MUC5AC (mucin 5AC, oligomeric mucus/gel-forming)
- IFITM3 (interferon induced transmembrane protein 3)
- CCND3 (cyclin D3)
- RUNX1 (RUNX family transcription factor 1)
- TNNI3 (troponin I3, cardiac type)
- GNA12 (G protein subunit alpha 12)
- BOP1 (BOP1 ribosomal biogenesis factor)
- RABAC1 (Rab acceptor 1)
- RPS27 (ribosomal protein S27)
- ROMO1 (reactive oxygen species modulator 1)
- TMEM9 (transmembrane protein 9)
- MAPK12 (mitogen-activated protein kinase 12)
- SNX8 (sorting nexin 8)
- CAPNS1 (calpain small subunit 1)
- MYL2 (myosin light chain 2)
- PRAF2 (PRA1 domain family member 2)
- COTL1 (coactosin like F-actin binding protein 1)
- FTL (ferritin light chain)
- RPL18 (ribosomal protein L18)
- TSC22D4 (TSC22 domain family member 4)
- HSPBP1 (HSPA (Hsp70) binding protein 1)

Decreased expression (112):
- ID1 (inhibitor of DNA binding 1)
- ADGRG1 (adhesion G protein-coupled receptor G1)
- NSUN2 (NOP2/Sun RNA methyltransferase 2)
- LIMS1 (LIM zinc finger domain containing 1)
- HNRNPAB (heterogeneous nuclear ribonucleoprotein A/B)
- GSDME (gasdermin E)
- DHRS2 (dehydrogenase/reductase 2)
- CTSB (cathepsin B)
- TMEM41A (transmembrane protein 41A)
- GABARAPL2 (GABA type A receptor associated protein like 2)
- ACTG1 (actin gamma 1)
- HNRNPDL (heterogeneous nuclear ribonucleoprotein D like)
- TPT1 (tumor protein, translationally-controlled 1)
- YBX1 (Y-box binding protein 1)
- STMN1 (stathmin 1)
- MRPL13 (mitochondrial ribosomal protein L13)
- CYB561 (cytochrome b561)
- HDAC11 (histone deacetylase 11)
- HNRNPA2B1 (heterogeneous nuclear ribonucleoprotein A2/B1)
- PIGH (phosphatidylinositol glycan anchor biosynthesis class H)
- HNRNPD (heterogeneous nuclear ribonucleoprotein D)
- CENPF (centromere protein F)
- PPP4R3A (protein phosphatase 4 regulatory subunit 3A)
- SFXN2 (sideroflexin 2)
- DAZAP2 (DAZ associated protein 2)
- RBMX2 (RNA binding motif protein X-linked 2)
- CNBD2 (cyclic nucleotide binding domain containing 2)
- MRFAP1 (Morf4 family associated protein 1)
- TNFSF9 (TNF superfamily member 9)
- HDDC2 (HD domain containing 2)
- TRIR (telomerase RNA component interacting RNase)
- HLA-C (major histocompatibility complex, class I, C)
- GPX1 (glutathione peroxidase 1)
- MRGBP (MRG domain binding protein)
- MPHOSPH6 (M-phase phosphoprotein 6)
- ABCD3 (ATP binding cassette subfamily D member 3)
- NDUFS3 (NADH:ubiquinone oxidoreductase core subunit S3)
- CDK4 (cyclin dependent kinase 4)
- COA4 (cytochrome c oxidase assembly factor 4 homolog)
- CASP6 (caspase 6)
- RPL12 (ribosomal protein L12)
- SCHIP1 (schwannomin interacting protein 1)
- MTCH1 (mitochondrial carrier 1)
- PKM (pyruvate kinase M1/2)
- ZMPSTE24 (zinc metallopeptidase STE24)
- RAB5IF (RAB5 interacting factor)
- CYTH1 (cytohesin 1)
- PAFAH1B1 (platelet activating factor acetylhydrolase 1b regulatory subunit 1)
- NCKAP5L (NCK associated protein 5 like)
- NME4 (NME/NM23 nucleoside diphosphate kinase 4)
- SLC6A9 (solute carrier family 6 member 9)
- FSTL1 (follistatin like 1)
- FAT1 (FAT atypical cadherin 1)
- GSTZ1 (glutathione S-transferase zeta 1)
- RNF103-CHMP3 (RNF103-CHMP3 readthrough)
- SRSF9 (serine and arginine rich splicing factor 9)
- NDUFS2 (NADH:ubiquinone oxidoreductase core subunit S2)
- LTAP1 (lipid transport auxiliary protein 1)
- TPM1 (tropomyosin 1)
- RNASE3 (ribonuclease A family member 3)
- C18orf32 (chromosome 18 open reading frame 32)
- CCDC127 (coiled-coil domain containing 127)
- CEBPD (CCAAT enhancer binding protein delta)
- ARL6IP1 (ARL6 interacting reticulophagy regulator 1)
- FBXO22 (F-box protein 22)
- VAPB (VAMP associated protein B and C)
- JPT2 (Jupiter microtubule associated homolog 2)
- CUTA (cutA divalent cation tolerance homolog)
- DNASE1L1 (deoxyribonuclease 1 like 1)
- RTF2 (replication termination factor 2)
- PRKRA (protein activator of interferon induced protein kinase EIF2AK2)
- MDN1 (midasin AAA ATPase 1)
- UBAC1 (UBA domain containing 1)
- WDR73 (WD repeat domain 73)
- MAPRE1 (microtubule associated protein RP/EB family member 1)
- SEC22A (SEC22 homolog A, vesicle trafficking protein)
- SQLE (squalene epoxidase)
- SLC30A5 (solute carrier family 30 member 5)
- EIF3B (eukaryotic translation initiation factor 3 subunit B)
- LAMTOR5 (late endosomal/lysosomal adaptor, MAPK and MTOR activator 5)
- HACD2 (3-hydroxyacyl-CoA dehydratase 2)
- CDC42EP3 (CDC42 effector protein 3)
- YPEL3 (yippee like 3)
- GXYLT2 (glucoside xylosyltransferase 2)
- MICU1 (mitochondrial calcium uptake 1)
- ATP6AP1 (ATPase H+ transporting accessory protein 1)
- VEZF1 (vascular endothelial zinc finger 1)
- SLC29A1 (solute carrier family 29 member 1 (Augustine blood group))
- MAPKAPK5 (MAPK activated protein kinase 5)
- CCDC167 (coiled-coil domain containing 167)
- EVA1A (eva-1 homolog A, regulator of programmed cell death)
- WDR26 (WD repeat domain 26)
- DCTN3 (dynactin subunit 3)
- ANXA5 (annexin A5)
- NT5C2 (5'-nucleotidase, cytosolic II)
- HNRNPR (heterogeneous nuclear ribonucleoprotein R)
- BTN3A3 (butyrophilin subfamily 3 member A3)
- AAGAB (alpha and gamma adaptin binding protein)
- SDC2 (syndecan 2)
- DLG5 (discs large MAGUK scaffold protein 5)
- MYORG (myogenesis regulating glycosidase)
- ERH (ERH mRNA splicing and mitosis factor)
- PITPNB (phosphatidylinositol transfer protein beta)
- DCUN1D2 (defective in cullin neddylation 1 domain containing 2)
- RPS8 (ribosomal protein S8)
- PSMB5 (proteasome 20S subunit beta 5)
- SERINC1 (serine incorporator 1)
- DTD1 (D-aminoacyl-tRNA deacylase 1)
- KCNK5 (potassium two pore domain channel subfamily K member 5)
- KDM1A (lysine demethylase 1A)
- DBI (diazepam binding inhibitor, acyl-CoA binding protein)
- SCCPDH (saccharopine dehydrogenase (putative))
